Gene set: RNASET2
Species: Homo sapiens
Database: Harmonizome dataset LINCS L1000 CMAP CRISPR Knockout Consensus Signatures
Description: ribonuclease T2. This ribonuclease gene is a novel member of the Rh/T2/S-glycoprotein class of extracellular ribonucleases. It is a single copy gene that maps to 6q27, a region associated with human malignancies and chromosomal rearrangement. [provided by RefSeq, Jul 2008] (NCBI Entrez Gene Database, 8635)
Link: https://ncbi.nlm.nih.gov/gene/8635
Set type: gene perturbation
Association: gene-gene associations by differential expression of gene A following perturbation of gene B
Measurement: gene expression by L1000 assay

Increased expression (250):
TM9SF3, LGALS1, GNAS, SPON1, MUC16, PUF60, MEIS1, RPS4Y1, SNX10, REEP1, CFB, PTK2, SLC4A4, C3, NIBAN1, RTN1, MSMB, WFDC2, IFITM3, GRIA2, SCGB2A1, SLC15A2, GREB1, UCP2, LTF,
TMSB15A, ELOVL2, HOXB2, DDX11, CP, PFN2, ALDH1A1, KCNJ16, SYNGR3, PTP4A3, MSLN, SLC25A11, ABCC4, CAPG, CLU, TNFSF10, BASP1, PDZK1, CX3CR1, CCL5, ASRGL1, FGFR3, TNNT1, MEIS2, NKX3-1,
TMPRSS4, PROM1, DEFB1, TUBA1A, CELSR2, H2AX, OLFML3, FASN, AZGP1, UBE2S, FCER1A, NME5, CETN2, COL18A1, PARP8, NPY1R, TFF1, MLF1, GPX3, PLAAT1, SERPINA1, STK10, CHN2, SERPINF1, PDGFRL,
FRY, EIF1AY, BLNK, KLK11, CAPNS1, PRMT1, CADPS2, PTPRN2, FOLR1, PCGF2, MUC1, IDH2, CLDN10, COL4A5, MAMLD1, DENND2B, TSPYL5, ATP6V0E2, SORD, GUCY1B1, NKG7, MLPH, FAM149A, AKR7A2, CST3,
SHTN1, AQP3, PLEKHB1, MXRA7, TGFB1, CD99, ANXA11, NXN, LRIG1, SPARC, CFI, HMG20B, DES, SNCA, AMPH, CELSR1, WWC1, TBC1D31, LGALS13, TRMT5, PRC1, LAT2, GYG1, SPATS2L, BMPR1A,
PRF1, OXTR, PCP4, ECI2, CD300A, CD302, SUV39H1, SYBU, GMPR, KAT2B, SPON2, MYO1F, CPE, EFNB3, NQO1, RAI2, KCND3, TMEM254, R3HDM2, ARL3, CPVL, SORBS1, PSIP1, TMEM255A, RNF130,
KDM5D, NT5DC2, TLR7, PDZD2, BCHE, EPAS1, PTTG1, ANXA6, HMGN2, PALMD, CPSF1, SYNM, FOXM1, SEMA4C, SLC6A1, KIF20A, POLR2E, CSPG5, FGL2, FOXA1, TEAD4, SRGAP3, P4HB, PLD3, DRC9,
PIP4K2A, MNDA, WFS1, CDH6, TMEM231, NKX2-2, NES, SMARCD3, STC1, EFHC1, STON1, NME4, PPP1R1A, PIK3R1, ZCCHC24, TACSTD2, PTDSS1, PPM1H, LRP1B, PLXDC1, NPTXR, COL5A2, CDKN2C, PPP1R9A, GANAB,
SLC22A4, ZNF467, DPT, FAM107A, EYA2, ATP2B4, POR, CIT, FUT9, EMX2, PTN, OBSL1, BIRC5, TIMELESS, GPD1L, CEP55, TBC1D9, PDZK1IP1, APMAP, SCARA3, MUC5AC, CHI3L1, RNF167, NCAM1, BIN1,
FMO2, CAPN1, MYBL1, PKP4, IL2RB, IFI16, SOX17, GPR65, TXNIP, RBPMS, DYNC2H1, CYP4B1, SGPL1, GLRX5, CREB3L1, HSPA12A, CYC1, MIA3, LY6E, ORAI3, C1R, ENPEP, EMP3, MYBL2, PBX1

Decreased expression (250):
DNMT3A, CEACAM6, CD9, ITGA6, FABP4, MALL, SERPINB5, RBM34, ZNF281, PRSS3, S100P, GLOD4, CXCL13, CTSZ, GAPDH, KRT20, CNN3, MMP12, ADIRF, CEACAM1, PPARG, XIC, TGFBR2, ANO10, KRT14,
FABP1, ERG, MIR22HG, CDH17, RRAGC, CNIH4, TOX3, GPA33, F2RL1, AMIGO2, FERMT1, TIMP3, THBS1, SERINC5, LAMC2, LGALS4, CTTN, GNA11, KRT17, ADM, UGT2B17, CHGB, RFTN1, MAP7, HOXC6,
EREG, NEAT1, WSB1, AREG, TAGLN, SPINT2, KLF7, AKR1C3, GLS, ZDHHC6, EIF2S3, FN1, POLG2, FSTL3, SPINK1, MMD, CDR2, KLF5, CD55, MAFG, INHBA, RND3, RABGGTB, HSD17B2, MICAL2,
SLC26A3, NFATC3, GUCY2C, H2AC6, CDA, DSG3, MPO, ZNF423, PELI1, IFNGR1, RIOK3, ABCG1, STX3, KDM6A, PPFIA1, AUTS2, BCL10, COL17A1, ETS1, CEACAM5, ANKRD11, MEP1A, BMP2, HEPH, DPP8,
TGIF1, STC2, CEACAM7, KRT23, PTP4A1, GULP1, ZNF654, TM4SF20, ARHGDIB, SPRR1B, MGP, HK2, SULF1, COMP, LAMTOR3, HBEGF, GPX2, SLC35D1, CST6, CHORDC1, CYTL1, EMP1, MYO1B, TFRC, CRK,
SNAI2, CLDND1, COX7A2, SPRR2B, FSCN1, SWAP70, UPP1, ID3, EP300, PPP4R3A, CTNND1, ATP9A, CHIC2, PFDN4, TGFB2, ELANE, SPAG9, SH3YL1, ATP6V1C1, LSM5, SERINC1, PLCB4, ZBTB35, TNFSF4, NFKBIA,
ARL14, MET, EIF1AX, ASS1, PDCD10, IARS2, FNDC3B, LTBP2, PMAIP1, GUSBP3, MED13, LEPROT, CTSS, ATG3, ANKRD12, SLC30A1, MRPL18, CD79B, BTNL8, SOX4, MYB, SLC16A1, DNAJA3, TMEM70, CTSA,
MID1, ITGBL1, ADORA2B, DUSP6, TBX3, FOXO1, MAFF, REXO2, FUBP1, EIF5, PLAU, RIT1, BICD2, DEFA4, GDPD3, BIRC2, EZR, FADD, PCNA, RAB3GAP2, SPRR1A, EIF4G1, MMP19, C1QB, TOB1,
BTG1, LRRFIP1, NAV2, EFHD1, EPB41L4B, BFAR, NKTR, GADD45B, NOX1, DDX21, PXDN, ICA1, TSC22D2, DNAJB9, TRH, HPS5, SPRY2, SIRT3, MARCO, CDC42, CIAO3, CD52, CD163, MED17, USP36,
RTCA, DDIT3, PMP22, ZNF195, DKK1, GPRC5A, ATP1B3, SNX11, DENND1B, RBM26, KLF13, JAG1, CCNA2, MCOLN1, RGS13, AKR1C2, KRT16, HACD3, TP53I3, C1QA, CKS2, CD46, CAV1, PTS, CA12
